Set: DIAPH1
Species: Homo sapiens
Database: Harmonizome dataset CM4AI KOLF21J CRISPRi Gene Perturbation Atlas
Description: diaphanous-related formin 1. This gene is a homolog of the Drosophila diaphanous gene, and has been linked to autosomal dominant, fully penetrant, nonsyndromic sensorineural progressive low-frequency hearing loss. Actin polymerization involves proteins known to interact with diaphanous protein in Drosophila and mouse. It has therefore been speculated that this gene may have a role in the regulation of actin polymerization in hair cells of the inner ear. Alternatively spliced transcript variants encoding distinct isoforms have been found for this gene. [provided by RefSeq, Jul 2008] (NCBI Entrez Gene Database, 1729)
Set type: gene perturbation
Association: gene-gene perturbation associations by differential expression of gene A following perturbation of gene B
Measurement: gene expression by RNA-seq

Increased expression (247):
TLR7, TMPRSS11F, KIRREL2, NOTO, NPAP1, NPPC, PRELP, DNASE1L2, PDIA2, UGT1A8, PDYN, PCDHB8, TAS2R3, SLC22A16, TMEM235, C3orf80, CLIP4, LGALS7B, MTNR1B, NKX2-4, PCDHA7, SLFN14, ZNF436, RS1, DDX43,
TMEM151A, HORMAD1, PTGER4, GLRA3, KCNE4, CLEC5A, COL15A1, SPINK14, MUC22, ACOT12, LUZP4, GYS2, CFAP54, PTGER1, BHLHE40, PEAR1, CABS1, OR2J2, SSMEM1, FNDC7, GABRA4, SSTR5, TNFSF18, OTUD6A, TPSD1,
ABCG5, OR6J1, TLR8, THSD8, TMEM271, MYOCOS, HTD2, PHF24, EIF2S3B, ST6GALNAC1, RHCE, RHCG, ELOVL3, TBC1D3L, SLC2A2, DNAAF8, RTL9, EXOC1L, REELD1, H3C13, EZHIP, CFAP299, TMEM225B, TENT5D, SPACDR,
RNF227, SPATA46, PLPP4, TMPRSS4, ACSL5, IL1R2, VCX3B, CCR3, FOXI2, GJD2, SPDYE17, SLC12A3, C6orf118, FAM186B, MIA, PDE1B, PTH, TARM1, ASB9, ASB5, MYEOV, DOK2, OR52E5, ARL14EPL, GATA4,
CLEC6A, MOV10L1, ASIC3, FAM131C, TPTE, WFDC6, LMOD3, P2RY13, CMTM5, TAT, EDN3, SERPINA9, TEKT5, KISS1, TRIM29, RGCC, KLK7, TBC1D26, KLK6, PRRX1, ABCA12, ADIRF, C8B, NGB, HCLS1,
DRD2, KAZALD1, SLC7A9, GOLGA6A, GOLGA6C, HPX, S100Z, OR2AK2, HOXD9, LCNL1, AKNAD1, HTR1E, IL36R, CLIC3, EMP1, CAGE1, SEMG1, TMEM132D, OCM, FUT5, SELENBP1, TCN1, GALNT5, ASCL5, ITGAL,
STRC, ICAM2, CD226, IRX4, ANKRD30B, MNX1, GOLGA8R, WNK4, PSD2, MZB1, ART1, CCDC87, ERAP2, COL12A1, FGF17, LYPD5, CFAP126, ANKRD2, IL10RA, ASAH2, TKT, TMPRSS13, PADI1, LRRC74A, ZPLD1,
NYX, POU4F1, ESPNL, HLA-DMB, ZC3H12D, SPRING1, XKR6, ALX4, SLC25A23, SLC6A6, AKIRIN1, CENPT, GAR1, TAPBP, NAB1, AKAP9, CRYZ, ERBIN, LFNG, INHBE, SMIM19, CRABP2, RAVER2, ERF, NDUFA12,
TSBP1, NCAPD3, PIERCE1, POLDIP2, ZBTB48, TRIR, OTP, CLPX, ARFGEF3, ASPHD1, BCL2L10, SPG21, SURF2, SMC3, DDX28, ARHGEF16, NRK, LPAR3, GPHN, CCDC194, GTF2H2, PTRH2, SMARCB1, AKIRIN2, TRIQK,
TMEM70, CRYBB1, FKBP3, CNDP2, GRIN3B, KCNG2, FLI1, L2HGDH, ANKAR, SUCLG1, ARMCX3, IP6K2, BLMH, ZRANB1, MSANTD4, RHOT1, CABLES2, HNRNPA0, ZNF665, AFG3L2, MAP3K11, KANK2

Decreased expression (132):
DNAAF19 MIOS CCER2 TNFRSF11B ECE2 PCDHA5 TTLL13 ACOX2 CCN3 COL19A1 PABPC1L2B BOLL WFDC10A OR2AT4 POLR2J2 SPINT4 ERVFRD-1 CRLF2 CCDC121 IL12A PLCE1 ZNF70 GJA5 ZNF804A RFT1
HES7 GPR68 FOXJ1 AZGP1 IHO1 LOC124904542 DUSP15 CIITA TAS2R19 MARCHF10 TSHZ1 ILRUN DUOX1 SPTB C2orf78 HTR1B GPX2 PAGE4 ITGB1BP2 C2CD4D ZNF583 CFAP43 RARB MLST8 GSAP
REEP6 TTLL12 DIAPH1 KLHL27 MKNK1 TMEM268 PRRG4 TPTE2 NCR1 MMAA LYG2 IPO4 SHFL ZKSCAN7 PGP TMEM167B STEAP1B DOC2B SCRIB ARNT2 PCDH10 ATAD3C BBS1 SERINC1 GTF2I
MTHFR NQO1 NDST1 LMO3 GPRIN1 ZNF169 H2BC21 CPM ABTB1 KLK14 CAPN6 MYH14 ZNF324 HRH3 ESCO1 TMEM45A EDA2R RAC2 CC2D2B SULT2B1 EFNA1 DHX34 NELFB PDE8A SRRM4
NBPF20 LYSMD2 NNAT ATP6V1D MAP3K5 IFT81 STPG2 BCL2L13 PRTG ZFYVE16 RBP7 RAB4B APLP1 ATP9A CARNMT1 CALML4 NUP85 LIN9 FAM120C GCH1 SPTAN1 TSPAN18 SACK1H CYBC1 CTU2
DNM1L SEZ6L2 C22orf15 ABHD18 TDG FBLN2 ZNF507
